Isofloxythepin
Homo sapiens, Enrichr library LINCS L1000 Chem Pert Consensus Sigs

Set type: genes differentially expressed after treatment with a drug or compound
Resource: https://maayanlab.cloud/sigcom-lincs/#/Download

Up-regulated or higher (246):
ACADVL, ACAT2, ACTA1, ADAMTS5, ADCY9, ADGRG2, ADGRG6, ADI1, ADIRF, AMIGO2, AMOTL2, ANO1, APBB2, ARG2, ARHGEF10, ASS1, ATP2A3, BGN, BPGM, BRIX1, C2CD5, CALCA, CCNB1, CCNG2, CD8A,
CD9, CD96, CDC25B, CDC45, CDK1, CDK2, CDKN2C, CEACAM5, CEMIP2, CHAC1, CHSY1, CKM, CKS2, CLDND1, CLEC11A, CLIC3, CLU, COL14A1, COL3A1, COL6A1, COL6A2, COL6A3, COX7A1, CRNN, CRY1,
CST7, CTBP2, CTH, CTSW, CXCL13, CXCL14, CXCL2, CYC1, CYP26B1, DCLK1, DKK1, DTL, DUSP5, DUSP6, EAPP, EDNRB, EDRF1, EEF1A2, EEF1D, EGLN3, EHD3, ELP5, ENOPH1, ENPEP, EPB41L3,
ESR1, ETNK1, FABP4, FIS1, FLT3, FRZB, FUT1, GATA2, GJA1, GNLY, GSPT2, GTPBP8, GUCY1A1, GULP1, GZMA, GZMB, GZMH, GZMK, HBB, HGF, HNRNPAB, HOXA11, HOXB2, HOXC6, HPGD,
HSPA1A, HSPB8, IFI27, IL11RA, IL32, ITGAE, ITGAV, JADE3, JAM3, KAZN, KDM6A, KIAA0232, KLHL20, KLHL41, KLHL9, KLRF1, KLRK1, KRT13, KRT20, LCK, LEPROTL1, LGALS3BP, LMCD1, LPCAT1, LUM,
LY6E, LYZ, MAPKAPK2, MCAM, MCM6, MED13, MICU2, MLLT11, MMP11, MMP7, MSANTD2, MSX1, MTCL1, MX1, MXRA7, MYBPC1, MYL1, MYL2, MYOT, MYOZ2, NAA40, NCK1, NDUFAF4, NES, NFE2L3,
NID1, NKG7, NME3, NPY1R, NQO2, NR2C1, NTS, OLFML2A, PANK3, PAPSS2, PCLAF, PCNA, PDGFD, PDGFRL, PDLIM5, PDZK1, PHLDA1, PLAAT3, PLEKHA5, PLK2, PLS1, PLS3, POLE2, POLG2, POP5,
PPARG, PQBP1, PRDX2, PRF1, PRKCH, PRP4K, PTCH1, PTPRE, PTS, PUF60, PYROXD1, RAD51AP1, RANBP1, RAPGEF5, RBM26, REV1, REX1BD, RGS5, RRM2, RTN2, RUFY3, RUNX1T1, RWDD3, S100A4, S100P,
SACS, SAMD4A, SCGB2A2, SELE, SEMA6A, SERPINA1, SERPINB1, SERPINB9, SGPL1, SIRT1, SLC20A1, SLC23A2, SLC24A3, SLC30A1, SLCO4A1, SLN, SLURP1, SMPDL3A, SNRPB, SPON2, SSPN, STUB1, SUV39H1, TBX3, TFF1,
TFF3, TIMM17B, TMEM100, TMEM14A, TMSB15A, TNNC2, TNNI1, TOP2A, TRAPPC2, TRIM2, TSPAN12, TTC39A, TTN, TXNDC9, TYMP, UBE2A, UPP1, VAMP1, VCAM1, VEGFA, ZBTB20

Down-regulated or lower (245):
ACP2 ACSL3 ADD3 ADH5 ADM AHSG AK4 AKR1C2 ALCAM ALDH6A1 AMPD3 ANG ANP32B ANXA1 ANXA3 AOC1 AP1S1 AP2B1 AQP4 ARG1 ARHGAP15 ARHGEF6 ARL6IP5 ATP1A1 ATP9A
AUTS2 BBOF1 BCL2A1 BNIP3L BPI CAMP CAPRIN1 CARMIL1 CCNB2 CCNG1 CCR7 CD4 CD48 CD52 CD59 CDC42EP3 CDH3 CEACAM8 CEP70 CES1 CFAP298 CHI3L1 CHIT1 CHL1 CHPT1
CLDN3 CLDN8 COG7 COL2A1 CPM CSGALNACT1 CTSS DDIT4 DEFA4 DGLUCY DHRS3 DIPK1A DKK3 DLST DNMBP DSG2 E2F2 EFCAB14 EHF EIF3F EIF5A ELOVL5 ENG EPHA4 ERAP2
ERBB4 ESD ESRP1 F3 FAM171A1 FEZ1 FGFR3 FOLR1 FOXJ1 FTH1 G6PD GABRB1 GALNT12 GDI2 GFAP GLUL GNAI1 GNAS GNG7 GPNMB GYPC HACD1 HCLS1 HLA-DQA1 HLF
HLTF HNRNPA0 HSP90AA1 HSPD1 IFI16 IFITM1 IFITM2 IFITM3 IFRD2 IFT122 IGFBP2 IKZF1 IL1B IL2RG IL7R IPCEF1 IPO7 IQGAP2 IRF5 IRX5 JUN KDM3A KIF1B KLF5 KLF9
KYNU LAPTM4B LAPTM5 LARP1 LCP1 LEFTY1 LMO3 LMO4 LOX LRRN3 LSP1 LTA4H LTF MAGEA3 MAGEA6 MARCKS MBD2 MECOM MEIS1 MEIS2 MICAL2 MLC1 MLF1 MLLT3 MT1E
MT1HL1 MUC16 MYH11 NCKAP1L NDRG2 NFKBIE NPC2 NPR3 NQO1 NR3C1 NT5E NUMB OSMR OXA1L OXTR PABPC4 PADI2 PAK1 PCDH9 PDIA3 PDZD2 PEA15 PER2 PGAP3 PHACTR1
PIP5K1A PLA2G15 PLEKHB1 PLIN1 PLOD2 PLTP PPP1R13B PRG2 PRSS8 PSRC1 PTP4A1 PTPRK PTPRO PTX3 RAD23B RBP4 RGS10 RNASE1 RNASE6 RNASET2 RNF167 RTN3 RUBCNL SELL SEMA3C
SERP1 SERPINA3 SGK1 SLC15A2 SLC18A2 SLC25A14 SLC2A5 SLC39A8 SLC67A1 SLPI SORL1 SPAG16 SPP1 ST14 STAT3 SVIL SYT17 TACSTD2 TADA3 TAF15 TF TFPI2 TKT TMED9 TMT1A
TNFAIP3 TNIP1 TPSB2 TREM1 TRIM44 TRPM4 TSPAN4 TSPYL5 TUBA4A TXNIP UBE2E1 UCHL1 VSIG4 VTCN1 WASF2 WFDC2 WIPF2 WNT5B YME1L1 ZNF91
